Polybrominated Diphenyl Ethers Pbdes GSE111203 3
Homo sapiens, Enrichr library RNAseq Automatic GEO Signatures Human

Study: GSE111203
Set type: genes differentially expressed between conditions of a GEO RNA-seq study

Up-regulated or higher (250):
ANLN, ANP32E, ARHGAP11A, ARHGAP11B, ARHGEF39, ASF1B, ATAD2, AURKA, AURKB, BIRC5, BLM, BRCA1, BUB1, BUB1B, C5AR2, CA12, CCNA2, CCNB1, CCNB2, CCNE2, CCNF, CDC20, CDC25A, CDC25B, CDC25C,
CDC45, CDC6, CDCA2, CDCA3, CDCA5, CDCA8, CDK1, CDK2, CDK5RAP2, CDKN3, CENPA, CENPK, CENPL, CENPN, CENPO, CENPU, CEP128, CEP55, CEP78, CHAF1A, CHAF1B, CHEK1, CHTF18, CIP2A, CKAP2L,
CLN6, CLSPN, CSE1L, CTNNAL1, CTPS1, CXCL12, DARS2, DBF4, DBF4B, DCLRE1B, DDIAS, DDX11, DEK, DEPDC1, DEPDC1B, DHFR, DIAPH3, DLGAP5, DNAJC9, DNMT1, DSCC1, DTL, E2F1, E2F6, E2F8,
EMC3-AS1, EME1, ERCC6L, ESPL1, EXO1, EZH2, FAM111B, FANCA, FANCD2, FANCI, FBXO5, FEN1, FHL1, FKBP4, FOXM1, GINS1, GINS4, GMNN, GPR68, GTSE1, H1-0, H2AX, HELLS, HJURP, HMGA1,
HMGB2, HMMR, HSPH1, IL20, INCENP, IQGAP3, KIF11, KIF15, KIF18A, KIF18B, KIF20A, KIF20B, KIF23, KIF2C, KIF4A, KIFC1, KNSTRN, KPNA2, LIG1, LMNB1, LMNB2, MAD2L1, MASTL, MCM10, MCM2,
MCM3, MCM4, MCM6, MCM7, MCM8, MELK, MTHFD1, MYBL1, MYBL2, MYC, NASP, NCAPD2, NCAPG, NCAPG2, NCAPH, NDC1, NDC80, NEIL3, NEK2, NET1, NEURL1B, NOLC1, NPY1R, NUDT15, NUF2,
NUP107, NUSAP1, ORC1, PAICS, PARPBP, PBK, PCNA, PDLIM3, PHF19, PHTF1, PIF1, PKIB, PKMYT1, PLK1, PLK4, PNP, POLA1, POLA2, POLD1, POLD3, POLE, POLE3, PRC1, PRIM1, PRR11,
PSRC1, RACGAP1, RAD18, RAD21, RAD51AP1, RAD54B, RAD54L, RAPGEFL1, RBBP8, RBM24, RECQL4, RERG, RFC3, RFC5, RIMS4, RMI1, RNF26, RRM1, RRM2, SACK1D, SFXN2, SGO1, SGO2, SHCBP1, SIAH2,
SKA1, SKA3, SLC16A1, SLC29A1, SLC3A2, SLC7A5, SMC2, SMC3, SMC4, SPAG5, SPDL1, SSRP1, TACC3, TAF5, TCF19, TCOF1, TFAP2C, TFDP1, TGIF2, TIMELESS, TK1, TMEM97, TMPO, TONSL, TOP2A,
TPBG, TPD52L1, TPX2, TRIP13, TROAP, TTC39A, TTK, TUBA1B, TUBB, TUBB4B, TUBG1, TYMS, UBE2C, UBE2T, UHRF1, USP1, WDHD1, WDR62, WDR76, WEE1, XRCC3, ZNF367, ZNF703, ZWILCH, ZWINT

Down-regulated or lower (250):
ABCC3, ABCC5, ABCG1, ABLIM3, ABTB1, ACAD11, ACE, ACSS3, ADAMTS9, ADARB2, ADIPOR2, AFF2, ALAD, ALDH3B2, ALDH4A1, AMIGO2, ANOS1, ARHGAP18, ARHGAP8, ARHGEF37, ARSD, ATP10D, ATP2A3, ATP8A1, BAK1,
BCAM, BCAR3, BCAS1, BICDL2, BKGD, BMERB1, BMP7, BTG1, BTG2, CALCOCO1, CARNS1, CCDC159, CCDC183, CCNG2, CCPG1, CD24, CD9, CDC50A, CDK17, CDKN1A, CGN, CHRD, CLDN9, CLU, CORO2A,
CRABP2, CREBRF, CTNNA3, CTSH, DCAF4, DCLK1, DIP2C, DMRTA1, DRD1, DSEL, DYNC2I1, DYRK1B, EFEMP1, EFNA1, ELAPOR1, EML2, ENTPD2, EPB41L5, EPHA3, EPS8L1, ERBB2, ERBB3, ERBB4, ERMAP, FAM107B,
FAM110B, FAM161B, FAM171B, FBN2, FBXL20, FURIN, FUT8, GABRB2, GATA2, GHR, GOLGA2, GPER1, GPRC5A, GPRIN3, GRAMD1A, GRM4, H2AC11, H2AC6, H2BC18, H2BC21, H2BC4, H2BC5, H2BC6, H2BC8, H3C10,
H3C14, H3C15, H3C6, H4C15, H4C8, HBP1, HCAR1, HELZ2, HSH2D, HTR7P1, IFIT1, IGDCC3, IGFBP5, IL1R1, INPP5J, IQCN, ITGB4, ITGB6, ITPRIPL2, JUP, KAT2B, KDM4A, KDM5B, KIAA0319L, KIAA0513,
KIF3C, KIFAP3, KLF9, KLHL24, L1CAM, LAMB2, LDLRAD4, LRP10, LRP2, LRSAM1, MATN2, MB, MIMS2, MISP, MKNK2, MME, MVP, MXD4, MYH14, MYLIP, MYO15B, MYO1B, MYO6, NATD1, NAV3,
NBEA, NDRG1, NELL2, NFKBIZ, NPAS3, NPNT, NRBP1, NUAK1, NVL, P2RX2, PAQR5, PARM1, PBLD, PBXIP1, PCMTD1, PCSK2, PCSK6, PDE1A, PGM2L1, PGM5, PIK3IP1, PIK3R3, PINK1, PLEKHF2, PLEKHH2,
PMEPA1, PMP22, PNPLA7, PNRC1, POLI, PPP1R3C, PRKG1, PROM2, PRPH, PRRT3, PSD4, PTK6, RAB27B, RAB3D, RASA4, RBL2, RFX5, RGS6, RHBG, RPRM, SDC4, SEMA4C, SEMA6D, SERPINA12, SERPINE2,
SGCG, SH3PXD2A, SHFL, SLC25A29, SLC43A2, SLIT1, SMAD3, SMIM14, SOWAHB, SPDEF, SRGAP3, SSH3, STON1, SYNPO, SYT1, SYTL2, TATDN2P3, TBC1D9, TCP11L2, TENT5A, TGFB3, THBS3, TIMP3, TMC4, TMEM150A,
TMEM150C, TMEM181, TMEM63B, TMEM65, TMTC2, TNRC18P1, TOM1L2, TP53INP1, TRERF1, TRIQK, TSPAN31, TSPYL2, UBE2H, UNC5A, UNC5C, WNT2B, WNT9A, YPEL2, YPEL5, ZG16B, ZMAT1, ZNF217, ZNF277, ZNF467, ZNF862
